# CA-26-UY62_0.01uM

Organism: Homo sapiens
Source: Harmonizome dataset NIBR DRUG-seq U2OS MoA Box Gene Expression Profiles
Set type: drug perturbation
Association: gene-drug perturbation associations by differential expression of gene following drug perturbation
Measurement: gene expression by RNA-seq

Dose=0.01uM, 6-(6-aminopyrimidin-4-yl)oxy-N-[3-(trifluoromethyl)phenyl]naphthalene-1-carboxamide, VEGFR-2 (FLK-1/KDR) Inhibitors targeting KDR (Novartis, 16071548)

Increased expression (20):
- RPL37A (ribosomal protein L37a)
- FAU (FAU ubiquitin like and ribosomal protein S30 fusion)
- ROMO1 (reactive oxygen species modulator 1)
- NDUFA11 (NADH:ubiquinone oxidoreductase subunit A11)
- RPS14 (ribosomal protein S14)
- UQCR11 (ubiquinol-cytochrome c reductase, complex III subunit XI)
- RPS27 (ribosomal protein S27)
- BEST4 (bestrophin 4)
- UBC (ubiquitin C)
- RPS15 (ribosomal protein S15)
- PSMB3 (proteasome 20S subunit beta 3)
- HSP90AB1 (heat shock protein 90 alpha family class B member 1)
- MT1E (metallothionein 1E)
- DDX3X (DEAD-box helicase 3 X-linked)
- TIMP1 (TIMP metallopeptidase inhibitor 1)
- RPL15 (ribosomal protein L15)
- RPS7 (ribosomal protein S7)
- COX6B1 (cytochrome c oxidase subunit 6B1)
- NDUFA3 (NADH:ubiquinone oxidoreductase subunit A3)
- PSMB6 (proteasome 20S subunit beta 6)

Decreased expression (19):
- MYL6 (myosin light chain 6)
- ATP6V0C (ATPase H+ transporting V0 subunit c)
- SPPL2A (signal peptide peptidase like 2A)
- PKM (pyruvate kinase M1/2)
- MKS1 (MKS transition zone complex subunit 1)
- RPS4X (ribosomal protein S4 X-linked)
- MCM3 (minichromosome maintenance complex component 3)
- CALD1 (caldesmon 1)
- RPL11 (ribosomal protein L11)
- LAMTOR5 (late endosomal/lysosomal adaptor, MAPK and MTOR activator 5)
- RPL4 (ribosomal protein L4)
- FHL2 (four and a half LIM domains 2)
- POTEF (POTE ankyrin domain family member F)
- DYNC1H1 (dynein cytoplasmic 1 heavy chain 1)
- DNMT1 (DNA methyltransferase 1)
- HNRNPD (heterogeneous nuclear ribonucleoprotein D)
- SENP1 (SUMO specific peptidase 1)
- HNRNPAB (heterogeneous nuclear ribonucleoprotein A/B)
- HRNR (hornerin)

Link: https://pubchem.ncbi.nlm.nih.gov/compound/16071548
